Organism: Homo sapiens
Source: Enrichr library LINCS L1000 Chem Pert
Set type: genes differentially expressed after treatment with a drug or compound
Resource: https://clue.io/

Up-regulated or higher (137):
- MZF1 (myeloid zinc finger 1)
- NPIPA1 (nuclear pore complex interacting protein family member A1)
- WDR45 (WD repeat domain 45)
- PDK4 (pyruvate dehydrogenase kinase 4)
- MAFB (MAF bZIP transcription factor B)
- CEACAM6 (CEA cell adhesion molecule 6)
- SMAD3 (SMAD family member 3)
- CBLB (Cbl proto-oncogene B)
- RRAGD (Ras related GTP binding D)
- ZNF91 (zinc finger protein 91)
- ADM (adrenomedullin)
- PPFIBP2 (PPFIB scaffold protein 2)
- SAT1 (spermidine/spermine N1-acetyltransferase 1)
- HLA-E (major histocompatibility complex, class I, E)
- GPX3 (glutathione peroxidase 3)
- ACKR3 (atypical chemokine receptor 3)
- MARCHF6 (membrane associated ring-CH-type finger 6)
- RHOQ (ras homolog family member Q)
- SNHG32 (small nucleolar RNA host gene 32)
- RSRP1 (arginine and serine rich protein 1)
- GATAD1 (GATA zinc finger domain containing 1)
- ST6GALNAC2 (ST6 N-acetylgalactosaminide alpha-2,6-sialyltransferase 2)
- HERPUD1 (homocysteine inducible ER protein with ubiquitin like domain 1)
- IGBP1 (immunoglobulin binding protein 1)
- R3HDM2 (R3H domain containing 2)
- DDIT3 (DNA damage inducible transcript 3)
- TRAM1 (translocation associated membrane protein 1)
- ITGB5 (integrin subunit beta 5)
- LAMB3 (laminin subunit beta 3)
- TARBP1 (tRNA guanosine 2 -O-methyltransferase TARBP1)
- SQSTM1 (sequestosome 1)
- LXN (latexin)
- AMIGO2 (adhesion molecule with Ig like domain 2)
- PAN2 (poly(A) specific ribonuclease subunit PAN2)
- TPP1 (tripeptidyl peptidase 1)
- GPNMB (glycoprotein nmb)
- JUNB (JunB proto-oncogene, AP-1 transcription factor subunit)
- ZNF277 (zinc finger protein 277)
- FOXO4 (forkhead box O4)
- HSD17B11 (hydroxysteroid 17-beta dehydrogenase 11)
- GABARAPL1 (GABA type A receptor associated protein like 1)
- NBR1 (NBR1 autophagy cargo receptor)
- CST3 (cystatin C)
- SOX4 (SRY-box transcription factor 4)
- PIK3IP1 (phosphoinositide-3-kinase interacting protein 1)
- ERBB2 (erb-b2 receptor tyrosine kinase 2)
- STC1 (stanniocalcin 1)
- BNIP3L (BCL2 interacting protein 3 like)
- USP3 (ubiquitin specific peptidase 3)
- NEAT1 (nuclear paraspeckle assembly transcript 1)
- ATF4 (activating transcription factor 4)
- ZNF586 (zinc finger protein 586)
- SERPINB1 (serpin family B member 1)
- BTG1 (BTG anti-proliferation factor 1)
- ICA1 (islet cell autoantigen 1)
- CAMLG (calcium modulating ligand)
- GRN (granulin precursor)
- ITGB4 (integrin subunit beta 4)
- RPL31 (ribosomal protein L31)
- OGA (O-GlcNAcase)
- PCBP2 (poly(rC) binding protein 2)
- KLHL24 (kelch like family member 24)
- PTPN2 (protein tyrosine phosphatase non-receptor type 2)
- PNRC1 (proline rich nuclear receptor coactivator 1)
- HOOK2 (hook microtubule tethering protein 2)
- SLC38A2 (solute carrier family 38 member 2)
- CDK5RAP3 (CDK5 regulatory subunit associated protein 3)
- MAP1LC3B (microtubule associated protein 1 light chain 3 beta)
- CD163 (CD163 molecule)
- NUPR1 (nuclear protein 1, transcriptional regulator)
- MFAP5 (microfibril associated protein 5)
- CCNI (cyclin I)
- CTSL (cathepsin L)
- CTDSP2 (CTD small phosphatase 2)
- LETMD1 (LETM1 domain containing 1)
- DHRS3 (dehydrogenase/reductase 3)
- CST1 (cystatin SN)
- FOXO3 (forkhead box O3)
- TGFBI (transforming growth factor beta induced)
- KIZ (kizuna centrosomal protein)
- PDLIM1 (PDZ and LIM domain 1)
- FXR1 (FMR1 autosomal homolog 1)
- GOLGA8A (golgin A8 family member A)
- NT5C2 (5'-nucleotidase, cytosolic II)
- TXNIP (thioredoxin interacting protein)
- PSAP (prosaposin)
- GCC2 (GRIP and coiled-coil domain containing 2)
- DUSP4 (dual specificity phosphatase 4)
- PABPC3 (poly(A) binding protein cytoplasmic 3)
- TGIF1 (TGFB induced factor homeobox 1)
- MARCKS (myristoylated alanine rich protein kinase C substrate)
- SCAMP1 (secretory carrier membrane protein 1)
- EFNA1 (ephrin A1)
- SERINC1 (serine incorporator 1)
- IMPDH2 (inosine monophosphate dehydrogenase 2)
- BIK (BCL2 interacting killer)
- ERBB3 (erb-b2 receptor tyrosine kinase 3)
- CFTR (CF transmembrane conductance regulator)
- CCNG2 (cyclin G2)
- POLR1D (RNA polymerase I and III subunit D)
- YPEL5 (yippee like 5)
- RARRES1 (retinoic acid receptor responder 1)
- MTUS1 (microtubule associated scaffold protein 1)
- NSA2 (NSA2 ribosome biogenesis factor)
- VAT1 (vesicle amine transport 1)
- SERPINB6 (serpin family B member 6)
- NEU1 (neuraminidase 1)
- HMOX1 (heme oxygenase 1)
- RAP1GAP (RAP1 GTPase activating protein)
- PDLIM5 (PDZ and LIM domain 5)
- MXI1 (MAX interactor 1, dimerization protein)
- EIF4B (eukaryotic translation initiation factor 4B)
- DUSP1 (dual specificity phosphatase 1)
- IRS2 (insulin receptor substrate 2)
- TNFAIP2 (TNF alpha induced protein 2)
- TOMM20 (translocase of outer mitochondrial membrane 20)
- ANK3 (ankyrin 3)
- HBP1 (HMG-box transcription factor 1)
- EIF3D (eukaryotic translation initiation factor 3 subunit D)
- KYNU (kynureninase)
- H2AC6 (H2A clustered histone 6)
- IGF1R (insulin like growth factor 1 receptor)
- PCMTD2 (protein-L-isoaspartate (D-aspartate) O-methyltransferase domain containing 2)
- MAFF (MAF bZIP transcription factor F)
- H2BC8 (H2B clustered histone 8)
- ATP9A (ATPase phospholipid transporting 9A)
- ABCC3 (ATP binding cassette subfamily C member 3)
- NOP53 (NOP53 ribosome biogenesis factor)
- INPP4B (inositol polyphosphate-4-phosphatase type II B)
- NR1D2 (nuclear receptor subfamily 1 group D member 2)
- BCL3 (BCL3 transcription coactivator)
- ZNF292 (zinc finger protein 292)
- ATP5MC2 (ATP synthase membrane subunit c locus 2)
- RALGDS (ral guanine nucleotide dissociation stimulator)
- INHBB (inhibin subunit beta B)
- SPATA20 (spermatogenesis associated 20)
- GUSBP3 (GUSB pseudogene 3)

Down-regulated or lower (88):
- ABCD3 (ATP binding cassette subfamily D member 3)
- ACAT2 (acetyl-CoA acetyltransferase 2)
- ACOT7 (acyl-CoA thioesterase 7)
- AGT (angiotensinogen)
- AKR7A2 (aldo-keto reductase family 7 member A2)
- ANP32E (acidic nuclear phosphoprotein 32 family member E)
- ATAD2 (ATPase family AAA domain containing 2)
- BIRC5 (baculoviral IAP repeat containing 5)
- BRCA1 (BRCA1 DNA repair associated)
- CA2 (carbonic anhydrase 2)
- CCNA2 (cyclin A2)
- CCNE2 (cyclin E2)
- CDC25A (cell division cycle 25A)
- CDC6 (cell division cycle 6)
- CDK2 (cyclin dependent kinase 2)
- CENPU (centromere protein U)
- CKB (creatine kinase B)
- DHCR24 (24-dehydrocholesterol reductase)
- DHCR7 (7-dehydrocholesterol reductase)
- DSCC1 (DNA replication and sister chromatid cohesion 1)
- DTL (denticleless E3 ubiquitin protein ligase adapter)
- EBP (EBP cholestenol delta-isomerase)
- EFEMP1 (EGF-like fibulin extracellular matrix protein 1)
- ENO1 (enolase 1)
- EREG (epiregulin)
- FABP5 (fatty acid binding protein 5)
- FABP7 (fatty acid binding protein 7)
- FAH (fumarylacetoacetate hydrolase)
- FAS (Fas cell surface death receptor)
- FASN (fatty acid synthase)
- FEN1 (flap structure-specific endonuclease 1)
- GINS1 (GINS complex subunit 1)
- GINS2 (GINS complex subunit 2)
- GJA1 (gap junction protein alpha 1)
- GMNN (geminin DNA replication inhibitor)
- H2AX (H2A.X variant histone)
- HOPX (HOP homeobox)
- IMPA2 (inositol monophosphatase 2)
- JCHAIN (joining chain of multimeric IgA and IgM)
- LAPTM4B (lysosomal protein transmembrane 4 beta)
- LIG1 (DNA ligase 1)
- LMNB1 (lamin B1)
- LRRN3 (leucine rich repeat neuronal 3)
- LSM5 (LSM5 homolog, U6 small nuclear RNA and mRNA degradation associated)
- LUM (lumican)
- MCM10 (minichromosome maintenance 10 replication initiation factor)
- MCM2 (minichromosome maintenance complex component 2)
- MCM3 (minichromosome maintenance complex component 3)
- MCM4 (minichromosome maintenance complex component 4)
- MCM5 (minichromosome maintenance complex component 5)
- MCM6 (minichromosome maintenance complex component 6)
- MELK (maternal embryonic leucine zipper kinase)
- MYBL1 (MYB proto-oncogene like 1)
- MYBL2 (MYB proto-oncogene like 2)
- MYCBP (MYC binding protein)
- NAT1 (N-acetyltransferase 1)
- NCAPD3 (non-SMC condensin II complex subunit D3)
- NME1 (NME/NM23 nucleoside diphosphate kinase 1)
- NTRK2 (neurotrophic receptor tyrosine kinase 2)
- PARP2 (poly(ADP-ribose) polymerase 2)
- PCNA (proliferating cell nuclear antigen)
- PEA15 (proliferation and apoptosis adaptor protein 15)
- PNP (purine nucleoside phosphorylase)
- POLE2 (DNA polymerase epsilon 2, accessory subunit)
- POLR3K (RNA polymerase III subunit K)
- PPP1R3C (protein phosphatase 1 regulatory subunit 3C)
- PSMC3 (proteasome 26S subunit, ATPase 3)
- PTGDS (prostaglandin D2 synthase)
- RFC3 (replication factor C subunit 3)
- RGS4 (regulator of G protein signaling 4)
- RRM1 (ribonucleotide reductase catalytic subunit M1)
- RRM2 (ribonucleotide reductase regulatory subunit M2)
- SKP2 (S-phase kinase associated protein 2)
- SLC16A3 (solute carrier family 16 member 3)
- SMC2 (structural maintenance of chromosomes 2)
- SNRNP25 (small nuclear ribonucleoprotein U11/U12 subunit 25)
- SPTSSA (serine palmitoyltransferase small subunit A)
- SQLE (squalene epoxidase)
- TFRC (transferrin receptor)
- TIMELESS (timeless circadian regulator)
- TK1 (thymidine kinase 1)
- TSPYL5 (TSPY like 5)
- TUBA3D (tubulin alpha 3d)
- TUBA4A (tubulin alpha 4a)
- TUBG1 (tubulin gamma 1)
- TYMS (thymidylate synthetase)
- VRK1 (VRK serine/threonine kinase 1)
- ZWINT (ZW10 interacting kinetochore protein)

Set: LJP006 MCF7 24H-WYE-125132-10
